CPC014 MCF7 24H-a-1065-10.0
Homo sapiens, Enrichr library LINCS L1000 Chem Pert

Set type: genes differentially expressed after treatment with a drug or compound
Resource: https://clue.io/

Up-regulated or higher (79):
ACTB ACTG1 ACVR1B ADGRE5 ADK AGK AK2 ALMS1 AOX1 APOC1 ARSD ATP2B3 BMP8A BTN3A2 CAPN10 CASP6 CAV2 CCL18 CES2 CLASP2 CLEC4A CNOT6 CNTN5 CRIPT CRLF1
CST6 CTTN CYP2A6 DPT DTX2 DUSP22 DYRK1B DYRK2 EAF2 EBP EI24 ELP4 ETV2 EXT2 FASTKD2 FERMT2 FRS2 FZR1 GCLC GNL3L GREM2 GUF1 H2BC8 HNRNPA3 INF2
ING1 ITGA8 ITGAE ITPR1 KAZN KCNN4 KLHL26 KYAT3 LMO4 MISP MMP1 MRPL15 NPAS2 NRP1 PNP PPP2R5D PRKX PROS1 RAD50 RTN3 SASH3 SORBS3 SYNRG TAF1A TBC1D31
TCTA TMEM230 ZNF287 ZNF821

Down-regulated or lower (110):
- CHD3 (chromodomain helicase DNA binding protein 3)
- AMD1 (adenosylmethionine decarboxylase 1)
- CES3 (carboxylesterase 3)
- GRK3 (G protein-coupled receptor kinase 3)
- PIP4K2B (phosphatidylinositol-5-phosphate 4-kinase type 2 beta)
- CHMP6 (charged multivesicular body protein 6)
- DUSP3 (dual specificity phosphatase 3)
- GNPDA1 (glucosamine-6-phosphate deaminase 1)
- DBN1 (drebrin 1)
- ADAM5 (ADAM metallopeptidase domain 5 (pseudogene))
- CIC (capicua transcriptional repressor)
- CYP2D6 (cytochrome P450 family 2 subfamily D member 6 (gene/pseudogene))
- FGF18 (fibroblast growth factor 18)
- H2AZ2 (H2A.Z variant histone 2)
- CDC16 (cell division cycle 16)
- SNCA (synuclein alpha)
- ATP2B4 (ATPase plasma membrane Ca2+ transporting 4)
- FKBP4 (FKBP prolyl isomerase 4)
- CDK16 (cyclin dependent kinase 16)
- ANO10 (anoctamin 10)
- GMIP (GEM interacting protein)
- APAF1 (apoptotic peptidase activating factor 1)
- ELF5 (E74 like ETS transcription factor 5)
- GPX7 (glutathione peroxidase 7)
- DAXX (death domain associated protein)
- MAPK13 (mitogen-activated protein kinase 13)
- OXCT1 (3-oxoacid CoA-transferase 1)
- CNIH1 (cornichon family member 1)
- CD86 (CD86 molecule)
- TBPL1 (TATA-box binding protein like 1)
- ACTB (actin beta)
- CDKL5 (cyclin dependent kinase like 5)
- CAT (catalase)
- WASHC3 (WASH complex subunit 3)
- HROB (homologous recombination factor with OB-fold)
- KCNK10 (potassium two pore domain channel subfamily K member 10)
- CENPA (centromere protein A)
- BAD (BCL2 associated agonist of cell death)
- ZC2HC1C (zinc finger C2HC-type containing 1C)
- ARL1 (ARF like GTPase 1)
- ANXA5 (annexin A5)
- DDOST (dolichyl-diphosphooligosaccharide--protein glycosyltransferase non-catalytic subunit)
- ASB1 (ankyrin repeat and SOCS box containing 1)
- CIZ1 (CDKN1A interacting zinc finger protein 1)
- STAT5B (signal transducer and activator of transcription 5B)
- GABRR2 (gamma-aminobutyric acid type A receptor subunit rho2)
- FOLH1 (folate hydrolase 1)
- ATP2A3 (ATPase sarcoplasmic/endoplasmic reticulum Ca2+ transporting 3)
- CCDC93 (CCC complex scaffolding subunit CCDC93)
- ARAP2 (ArfGAP with RhoGAP domain, ankyrin repeat and PH domain 2)
- CD47 (CD47 molecule)
- FRAT2 (FRAT regulator of Wnt signaling pathway 2)
- C2CD2 (C2 calcium dependent domain containing 2)
- RPN1 (ribophorin I)
- CCL13 (C-C motif chemokine ligand 13)
- GFI1B (growth factor independent 1B transcriptional repressor)
- EED (embryonic ectoderm development)
- ANXA11 (annexin A11)
- DRAP1 (DR1 associated protein 1)
- FKBP15 (FKBP prolyl isomerase family member 15)
- CDC14A (cell division cycle 14A)
- ME2 (malic enzyme 2)
- BOP1 (BOP1 ribosomal biogenesis factor)
- HAGH (hydroxyacylglutathione hydrolase)
- FRAT1 (FRAT regulator of Wnt signaling pathway 1)
- INSIG1 (insulin induced gene 1)
- GUCY1A2 (guanylate cyclase 1 soluble subunit alpha 2)
- LAGE3 (L antigen family member 3)
- CEND1 (cell cycle exit and neuronal differentiation 1)
- FLJ11292
- CNOT4 (CCR4-NOT transcription complex subunit 4)
- DYNLL1 (dynein light chain LC8-type 1)
- CCL8 (C-C motif chemokine ligand 8)
- GML (glycosylphosphatidylinositol anchored molecule like)
- GABRG2 (gamma-aminobutyric acid type A receptor subunit gamma2)
- ATP6V1D (ATPase H+ transporting V1 subunit D)
- CD84 (CD84 molecule)
- ADCY1 (adenylate cyclase 1)
- ELK4 (ETS transcription factor ELK4)
- GUCA2B (guanylate cyclase activator 2B)
- GPR25 (G protein-coupled receptor 25)
- TRAM2 (translocation associated membrane protein 2)
- FUT2 (fucosyltransferase 2 (H blood group))
- LDAH (lipid droplet associated hydrolase)
- ELMO1 (engulfment and cell motility 1)
- BZW1 (basic leucine zipper and W2 domains 1)
- DSP (desmoplakin)
- PSME2 (proteasome activator subunit 2)
- ARHGAP26 (Rho GTPase activating protein 26)
- DRAM1 (DNA damage regulated autophagy modulator 1)
- SPDL1 (spindle apparatus coiled-coil protein 1)
- DEGS1 (delta 4-desaturase, sphingolipid 1)
- COX7C (cytochrome c oxidase subunit 7C)
- PTPRC (protein tyrosine phosphatase receptor type C)
- TOX4 (TOX high mobility group box family member 4)
- TIMM17B (translocase of inner mitochondrial membrane 17B)
- ARHGDIB (Rho GDP dissociation inhibitor beta)
- EXOSC5 (exosome component 5)
- ALOX12B (arachidonate 12-lipoxygenase, 12R type)
- ACOT13 (acyl-CoA thioesterase 13)
- RNMT (RNA guanine-7 methyltransferase)
- MYL9 (myosin light chain 9)
- ARHGAP28 (Rho GTPase activating protein 28)
- DLX4 (distal-less homeobox 4)
- ALOX12 (arachidonate 12-lipoxygenase, 12S type)
- CDH18 (cadherin 18)
- JMJD6 (jumonji domain containing 6, arginine demethylase and lysine hydroxylase)
- FUBP1 (far upstream element binding protein 1)
- GTF2A1 (general transcription factor IIA subunit 1)
- BCL6 (BCL6 transcription repressor)
